Gene list: BRD-A19500257_geldanamycin_A375_24_h_10_um
Species: Homo sapiens
Database: Harmonizome dataset LINCS L1000 CMAP Signatures of Differentially Expressed Genes for Small Molecules
Set type: small molecule perturbation
Association: gene-small molecule associations by differential expression of gene following small molecule perturbation
Measurement: gene expression by L1000 assay

Increased expression (74):
1060P11.3 ACKR3 ADIRF ASNS ASS1 ATF3 ATP6V0E1 BASP1 BTG2 CBLB CCN5 CCNA1 CCND2 CDKN1A CELF2 CFB CITED2 COQ8A CRYAB DDB2 DDIT3 DHDDS DLK1 DNAJB4 DUSP1
FAS FDXR FOS GADD45A GDF15 GJA1 GLUL HSPA1A HSPA6 HSPB8 HSPH1 IER5 IFITM1 IFRD1 JMJD6 KAZN MAMLD1 MDM2 MT1E MT1F MT1M NEFH NR4A1 NR4A2 NUPR1
P3H2 PLAGL1 PTGER4 RAB11FIP1 RCN1 RGS1 RGS2 RHOB RPL27A RPS27L SERPINH1 SFN SIK1 SLC2A3 SLC39A14 SLPI SOX4 TENT5A TNNC1 TRIM22 TRIP6 TTC39A UCHL1 XIST

Decreased expression (52):
- IGF2BP3 (insulin like growth factor 2 mRNA binding protein 3)
- PLCB1 (phospholipase C beta 1)
- GATM (glycine amidinotransferase)
- NRGN (neurogranin)
- NET1 (neuroepithelial cell transforming 1)
- WWTR1 (WW domain containing transcription regulator 1)
- ALDH1A3 (aldehyde dehydrogenase 1 family member A3)
- EFNB2 (ephrin B2)
- CCND1 (cyclin D1)
- JAG1 (jagged canonical Notch ligand 1)
- PRKD3 (protein kinase D3)
- FOSL1 (FOS like 1, AP-1 transcription factor subunit)
- RIN2 (Ras and Rab interactor 2)
- MMD (monocyte to macrophage differentiation associated)
- DUSP6 (dual specificity phosphatase 6)
- ETV5 (ETS variant transcription factor 5)
- TGFBR2 (transforming growth factor beta receptor 2)
- CCDC85B (coiled-coil domain containing 85B)
- EREG (epiregulin)
- SLC1A1 (solute carrier family 1 member 1)
- SYNM (synemin)
- PHLDA1 (pleckstrin homology like domain family A member 1)
- AREG (amphiregulin)
- OSBPL10 (oxysterol binding protein like 10)
- ITGA6 (integrin subunit alpha 6)
- CDCA4 (cell division cycle associated 4)
- MGLL (monoglyceride lipase)
- DUSP4 (dual specificity phosphatase 4)
- SPRY4 (sprouty RTK signaling antagonist 4)
- HPCAL1 (hippocalcin like 1)
- IL13RA2 (interleukin 13 receptor subunit alpha 2)
- DOCK4 (dedicator of cytokinesis 4)
- TNFRSF21 (TNF receptor superfamily member 21)
- ATXN1 (ataxin 1)
- TSPAN4 (tetraspanin 4)
- NES (nestin)
- IGFBP2 (insulin like growth factor binding protein 2)
- NRP1 (neuropilin 1)
- DTL (denticleless E3 ubiquitin protein ligase adapter)
- CXCL14 (C-X-C motif chemokine ligand 14)
- RRM2 (ribonucleotide reductase regulatory subunit M2)
- TCFL5 (transcription factor like 5)
- NT5E (5'-nucleotidase ecto)
- PLAT (plasminogen activator, tissue type)
- ETV1 (ETS variant transcription factor 1)
- FXYD2 (FXYD domain containing ion transport regulator 2)
- KYNU (kynureninase)
- TFAP2B (transcription factor AP-2 beta)
- FGFR2 (fibroblast growth factor receptor 2)
- IL1R1 (interleukin 1 receptor type 1)
- NUSAP1 (nucleolar and spindle associated protein 1)
- TLR4 (toll like receptor 4)
